# Chlorzoxazone-763 mg/kg in CMC-Rat-Liver-3d

Organism: Rattus norvegicus
Source: Enrichr library DrugMatrix
Set type: genes differentially expressed in rat or human cells and tissues after a compound
Resource: https://ntp.niehs.nih.gov/drugmatrix/

Up-regulated or higher (288):
Ttc1, Il1rap, Slc22a1, Gsr, C5h1orf50, Apoe, Nipsnap3a, Fbxo9, Rab29, Dhtkd1, Pbld1, Kmo, Echdc2, Rnf130, Herpud1, Pcbp1, Mrpl41, Tfam, Rpl10, C9, Rbp1, Mrpl32, Rnf10, Ebpl, Mrfap1,
C1qbp, Gdf15, Mat2b, Fmc1, Adi1, UGT1A6, Tacr1, Enpp2, Retsat, Vmp1, Prdx4, Wfdc2, Npm1, Mrps33, Ndufb11, Cks1b, Mrps7, Akr7a3, Hacl1, Mbl1, Ssr4, Ubl3, Sec11c, Nipsnap1, Slc27a2,
Tspan12, Cyp3a18, Eef1b2, Washc3, Fmo5, Txn1, Tmem147, Naxd, Sult1e1, Pgcka1, G3bp2, Ahcy, Macrod1, Dnpep, Psmb7, Tmem150a, Pold4, Timm23, Fkbp11, Mrpl16, Ndufb8, Slco1a1, Cdc42, Slc10a1, Grpel1,
Canx, Comtd1, Yrdc, Paics, Agxt2, Bola1, Fndc3a, Bckdhb, Vegfa, Lias, Acads, Rnf139, Abcb11, Jade1, Usp18, Bnip3l, Sds, Mrps9, Vdac3, CES5, C1galt1c1, Gstm1, Gsta3, Gstt1, Dcxr, Esd,
Uqcrc2, Gars1, Trappc6a, C13h1orf115, Hprt1, Stmp1, Clk4, Gpat4, Akap4, Pck1, Ivd, Lyplal1, Gstt3, Auh, Ivns1abp, Otc, Echs1, SULT1C1, Perp, Serpina10, Mrps5, Cyb5a, Acaa2, Ehhadh, Cd14,
Ssr3, Ugdh, Alkbh3, Abcb6, Emc3, Cpt1a, Nupr1, Slc40a1, Rps5, Etf1, Ptgr1, Ak3, Taldo1, Pfkfb1, Cth, Rbks, Gemin6, Cavin3, Upb1, Gclm, Snx5, Prdx1, Gsta2, Acox1, Tmem14c,
Acat1, Timm10, Acad8, Reep6, Yipf5, Uxt, Higd2a, Mrps30, Chchd3, Eif2s2, Psmb4, Atp5pb, Gchfr, Rab5if, Serpina3n, Adtrp, Lage3, Cbr4, Pemt, Dusp11, Rps6, Cstb, Cyp2c6, Ugp2, Sars1,
Ugt2b7, Hspa13, Psma6, Dram2, Sar1b, Gstp1, Pnpla2, Hsd17b2, Psph, Rpp14, Creg1, Uba2, Fmo3, Slc6a13, Rcl1, Cox14, Mfsd2a, Acsl1, Dstn, Mpc1, Abcc3, Mrps23, Decr1, Rps11, Aldh6a1,
Psat1, Skic8, Ndufs2, Nlgn2, Btf3, Zfand6, Ephx1, Ddx50, Serpina7, Cmbl, Glyatl2, Mtx2, Ppcs, P4hb, Acadl, Tsen34, Adh4, Lamp2, Dnajc12, Ces1c, Kcna2, Gch1, Cdh1, Nlrp6, Anapc11,
Atp5mc3, Retreg1, Pgrmc1, Orm1, Sdhd, Grhpr, Mrpl9, Mrps35, Acaa1b, Fth1, Lamtor2, Eif4ebp1, Rpsa, Dhrs1, Bri3, Acsm2, Srxn1, Stradb, Zeb1, Erlin1, Sdf2l1, Cdo1, Atp5mc1, Plpbp, Ftcd,
Yipf1, Afg3l2, Nqo1, Tmem50a, Apoa2, Ugt2b15, Timm13, Dnaja2, Ccs, RGD1564906, Oas1k, Ube2b, Cfi, Selenof, Psma1, Tmem205, Rps20, Cidea, Marchf6, Exosc5, Pabir1, Psme1, Atp5f1c, Bcap31, Pyroxd2,
Tbce, Sft2d2, Cmpk1, Urod, Mrpl28, Cyp3a23-3a1, Cops4, Psme2, Rida, Rps17, Lurap1l, Hibadh

Down-regulated or lower (312):
Sult1a1, Notch2, Agpat2, Hao2, Rab38, Adora3, Enpp3, Stac3, Pmpca, Cpb2, Lcat, Plg, Itih4, Adhfe1, Baat, Insig2, Fabp1, Fcna, Ybx1, Pkdcc, Eef2, Hmga2, Cd74, Etfb, Ifngr1,
Akr1c14, Azgp1, Ibsp, Serp1, Apoa1, Nedd8, Hadh, Pnrc1, Nrep, Fcgrt, Slc22a7, Acly, G0s2, Vtn, Mtarc1, Lsr, Slc19a2, Hmgn1, Gc, Inpp5d, Plbd2, Glod5, Zfp36l1, Dnase1l3, Dpyd,
Ang, RT1-Da, Dhrs3, Msrb1, Rarres2, Pgk1, Atp5f1a, Xpc, Gckr, Cp, Pdia5, Lrpap1, Ldha, Dynll1, Rpl29, Tmem97, RGD1565157, Rnase4, C4bpb, Stard10, Pklr, Plcg1, Gabarap, Copz1, Os9,
Macroh2a1, Rps8, Asgr1, As3mt, Uqcrh, Alas2, Adipor2, Slc25a10, Pts, Cops9, Gck, Sdhb, Chkb, Atp5mf, Cox5a, Pah, Prodh2, LOC685548, Ndufb7, Btg2, Srd5a1, Pole4, Dusp3, Rpl32, HSD3B,
Slc25a25, Rdh11, Slc16a1, Ttc13, Use1, Gjb1, Cept1, Ubqln1, Cyp4f6, Me1, Sts, Cyp2a2, Abcc6, F10, Nsdhl, P2ry2, Tst, Tsc22d1, Sparc, Cxcl12, Zfhx4, Cyp1a2, Cyp2c22, Cd302, Plaat3,
Hrg, Ppa1, Sod1, Dus1l, Serpina3c, Fads1, Sc5d, Acta2, Nr1h3, Ca3, Erp29, Alad, Comt, Rpl6, Lipc, Samm50, Acadm, Sptbn1, Eln, Vdac2, Tubb4b, Isca2, Myh9, LOC120101643, Cela1,
Npc2, Glul, Nptxr, Cycs, Pecr, Urah, Tfrc, Nomo1, Kdelr2, Popdc2, Lypla1, LOC100125365, Depp1, Mtarc2, Pdcd6ip, Rps19, C1qb, Arap1, RGD1561181, C3, Cyp2e1, Avpr1a, Fasn, Manf, Atp1b1,
Tmed9, Fetub, Furin, Lamtor1, Pitpnb, Crym, Anpep, Inhbe, Snrnp25, Pnp, Apoc1, Atp5po, Col4a1, Shmt2, Cyp2c11, Pmvk, H1f0, Lrp1, Rnaset2, Mag, Serpind1, Ppif, Selenop, Kdelr1, Hspe1,
Acox2, Ldhal1, Osgin1, Csrp1, Nfe2l2, Snw1, Tmem254, Sult2a1, Lypla2, Ndufb10, Pttg1ip, St3gal6, Puf60, G6pc1, Tagln2, Spp2, Egfr, Hspa5, Ccdc80, Tm9sf2, Nme1, Hp, Hnrnpk, Fdft1, Hsd17b6,
Aldh3a2, Gamt, C1qa, Hspa8, Slc38a3, Gls2, Igfbp3, Bmal1, Akr1d1, Sub1, Ddc, Acss2, Tcp1, Slc34a2, Smpd1, Rps15, Gnb1, Ctdsp1, Ttn, Aspg, Dynlt3, Msmo1, Akr1a1, RGD1309362, Stat2,
Napa, Ywhag, Vkorc1, Apcs, Alcam, Smim7, Nt5e, Pon2, C1h19orf12, Alb, Fmo1, Usp5, Serpina3m, Fgb, Mgst1, Dgat2, Prph, Acsl5, Mpnd, Dmgdh, Ip6k1, Cyp51, Phlda3, Tpt1, Nit1,
Mal2, Cisd1, Serping1, Acadvl, Cideb, Calm2, Nr1h4, Eif4g2, Cpn1, Tat, RGD1565889, Plpp3, Mogs, Polr2f, Cyp7a1, Cbs, Mvk, Hmgb1, Apoa5, Psmb3, Pccb, Csad, Tmem176a, Ebp, Lman1,
Amfr, Acp2, Sdc2, Atp5mc2, Sumo3, Pon1, Chst10, Map2k5, Tnfrsf9, Mvd, Gnmt, Lamp1
